# ULK2 knockdown 96h HA1E

Organism: Homo sapiens
Source: Enrichr library L1000 Kinase and GPCR Perturbations
Set type: genes differentially expressed after knockdown, knockout, mutation or overexpression of the named gene
Resource: https://clue.io/

Up-regulated or higher (300):
LPCAT4, GPR68, SKA1, SLCO1A2, TRPM6, OR3A2, NMI, GVINP1, RNASEL, GRM5, PDCD6, MYL10, PDCD1, TNIP3, SLC35F6, CHRNB4, PYGO1, LHFPL6, RIGI, PRIM2, LY6G6E, IFI44, GIPR, IL18BP, LBX1,
SYNJ1, LOC646934, ZNF783, COQ8A, ZMYM1, TSPO2, POLR1F, HSD3B2, USP18, ZBTB25, KCNK5, CRACDL, AGAP2, RPS3A, SIGLEC8, HOOK2, ZNF419, ZNF234, CDC14B, FARS2, LRRC14, KLHL12, ATP2B3, NOP14-AS1, MRTFA,
PPP2R5D, TRPC3, ATR, CCNO, ST14, CNTN2, ESRRA, FAABTP, CSF1R, SLC24A1, STAR, GNB1L, GOLGA1, STMN3, CDK13, GNB5, OXSM, ETNPPL, KIFC3, TYW1, TMA16, P2RX2, ARMH3, PDGFA, IFI35,
FAM215A, KCNK13, PSMB8, CLIC2, MARCHF5, TOM1L2, PTCD1, TOP3A, ACACB, GATB, RPS25, SIL1, NDUFA7, TEX41, LRIF1, NRG2, GADD45GIP1, TRIM5, RFX1, MTMR1, FAM224A, LCT, LRRC19, IRF7, TMEM39A,
NUMA1, L3MBTL1, H3-4, RAX, SLC7A6, SLC49A3, BTD, EDN2, MRM1, APOL2, SHFL, MAPK4, CHD7, SP140, MAP3K13, CD226, NDUFA8, DHX34, TSGA10, ID2, FOXD2, GAL3ST1, PRLH, ZBTB20, SLC34A1,
LINC00472, GNB2, MASP2, LTC4S, PHEX, POLRMT, CCDC57, PCCA, ANTXR1, NEFH, WDR25, SCN9A, SAMD9, IFI44L, FUZ, GMPR, KYNU, EBI3, CNOT8, MIA2, FBXO24, ST3GAL4, GALR2, PPP1R3D, LPL,
NR5A1, MACIR, GABARAPL3, NDUFAF7, MFAP1, MAGEB3, DNAJC6, CR2, CAPN7, MLH3, EED, EXOSC5, DENND5B, ZNF174, ENOPH1, SOX18, HERC4, SQOR, ZBTB38, LMTK2, IFNA2, DUX4L8, BRD1, MCOLN3, LYL1,
TREH, ZNF34, KIAA0485, COX15, LARP1, RPL27, ARHGEF5, CEP152, XRCC4, DCUN1D2, ANKRD12, BRD7, FAT2, IL6R, ZMAT5, RIOK2, SOX1, CCAR2, PIK3R3, ACAN, UFL1, DIRAS3, ZXDC, RAPSN, AIM2,
TNFSF11, ZKSCAN5, CHAF1A, POMT2, DLK2, FBXL8, KLF17P1, SMR3A, RALGAPB, ZNF76, ZNF440, CBARP, H2BC15, DGCR6L, LILRB1, SLC28A1, AQR, MGAT5, GSPT1, TDP1, POU3F4, ONECUT2, PLAAT1, CUL9, CDC73,
TSPAN2, TLR3, COX4I1, C2orf42, BCAP29, GSDMD, NRDE2, DOCK10, SLC18A3, FOXD3, SLC43A3, RALGPS1, CA5A, INE1, TAF7L, RXFP3, SETDB1, TAP2, AFF2, SKIC3, HSD17B8, PRPF39, ERBB3, ANGPT4, POLA2,
TTLL5, ZNF609, IREB2, DHX58, ARSL, PHLPP1, HOXB8, ZNF227, PLSCR1, OSBPL11, FSCN2, ZCCHC4, ZNF205, ZNF629, MYB, PRKCQ, PWP2, TFEB, ARHGAP12, TRAPPC10, CCDC22, SBNO2, PSME2, CCT8, PHKG1,
DPP3, CYP1B1, SEC24D, RNF121, RCC1L, EHHADH, OAS3, ATXN3, PDCL, C22orf31, NAAA, DOK1, UBAP2, BMP1, NUDT13, MTF1, HERC6, PDE7B, LIMD2, RGR, FNDC11, EXOG, PRKD1, CCR1, STAT5A

Down-regulated or lower (300):
AAAS, AADAC, ACRV1, ACTG2, ADAP1, ADCY10, ADORA3, ADRA2B, AGO4, AKAP9, ALOXE3, AMELY, ANXA2, ANXA2P3, AOC4P, APC2, APOF, APP, APPBP2, ARHGEF4, ARSD, ART1, ATG10, ATG4B, ATP2B4,
ATP5PD, ATP8B1, AVPR2, AZGP1P1, BCL7A, BRD4, BTF3P11, BTN2A3P, C13ORF41, CACNB3, CAPN5, CASR, CBL, CBX7, CCN2, CCNB1, CCNB1IP1, CCT5, CD44, CENPB, CEP135, CHD4, CHRNA3, CHST2, CIB2,
CNGB3, CNPY4, CPNE6, CPTP, CRNKL1, CRX, CRYGC, CTDNEP1, CUTC, CXCR1, CXXC4, CYP1A2, DCAF13, DDAH1, DDX43, DEFA6, DESI2, DHRS9, DICER1, DNAJC22, DOCK6, DPF3, DPH5, DVL1, EBLN2,
ECE2, ELAVL4, EML1, EPB41, ERVMER34-1, EYA3, F12, FAM131A, FAXDC2, FBXW4P1, FCN3, FETUB, FGF7, FKBP1A, FLJ11710, FMO6P, FUT5, FUT9, FYCO1, G6PC2, GABARAPL1, GAGE1, GAL, GJA1, GNAI3,
GNAT1, GPR50, GRIA1, GRIA3, GRK2, GSG1, GTF2A2, HAUS5, HIVEP1, HIVEP3, HLA-DRB6, HNRNPUL1, HOXC11, HYAL4, IGKV3-20, IGLV3-19, IL24, IMPG2, INTS6, IRAK4, IRGQ, IST1, ITCH, ITFG1, JAG2,
KCNH6, KCNJ14, KDM1A, KDM8, KHDC1L, KHDRBS1, KIAA0040, KIF3C, KIR2DL5A, KLK14, KLRD1, KRT37, LILRA1, LIMS2, LINC00312, LOC440434, LOC79999, LRRFIP1, MAB21L4, MADCAM1, MANBA, MAPK8IP2, MAST2, MBL2, MED9,
MFF, MIP, MIR622, MKRN7P, MNT, MNX1, MOSPD1, MPP2, MTHFR, MTMR4, MTSS2, NABP1, NCAPH, NCR2, NDUFA9, NDUFAF5, NELFE, NF1, NFE2L1, NLRP1, NME1, NME6, NOVA2, NPR2, NPTX1,
NR1I3, NUSAP1, NXN, NXT1, OCM2, ODF1, OLFML1, OR12D2, OR1D2, OR2F1, OR2S2, OR52A1, OR5I1, OS9, P3H3, PA2G4, PAK2, PAWR, PAX3, PAX9, PCBP3, PDZD7, PELO, PIKFYVE, PKNOX2,
PLEKHM1, PMPCB, PNLIP, POLR3F, POU6F1, POU6F2, PPP1R11, PPP1R12A, PRDX6, PRIM1, PRPF8, PRSS21, PRSS53, PSMD1, PSMF1, PTPRJ, PXDN, RAMP1, RAMP2, RAN, RAP1GAP2, REEP2, RFPL3, RFTN1, RHOF,
RNF19A, RNPEPL1, RPL7, RPL9, RPS10, RPS18, RPS29, RPS4X, RPS6KA6, RUFY2, SACK1E, SCGB1D2, SCN7A, SETBP1, SH2D3C, SH3TC2, SHCBP1L, SIRT6, SLC1A7, SLC52A1, SLC5A4, SMARCC2, SPAG7, SPP2, SPTBN5,
SRPK1, SULT4A1, SYNGR1, TASOR2, TBC1D19, TBC1D29P, TBX3, TGFBRAP1, THAP3, TIMELESS, TLCD3A, TMEM183A, TMPO, TMSB15A, TNFSF12, TPM2, TRAK2, TRBV10-2, TRIM10, TRIP13, TRPA1, TUB, TUBA1A, TYW2, UBE4B,
ULBP1, UNC50, UTP18, VDAC1, VGLL3, VPS39, VPS41, VSX1, WDR33, WDR4, WIZ, WRNIP1, XRCC1, YIF1B, ZC3H11A, ZC3H7B, ZMAT4, ZNF221, ZNF345, ZNF444, ZNF506, ZSWIM1, ZWINT, ZXDB, ZYX
